# Pralidoxim

Organism: Homo sapiens
Source: Enrichr library LINCS L1000 Chem Pert Consensus Sigs
Set type: genes differentially expressed after treatment with a drug or compound
Resource: https://maayanlab.cloud/sigcom-lincs/#/Download

Up-regulated or higher (246):
ABAT, ADAMTS1, AK1, AKAP1, ALDH2, ALDH3A2, AMIGO2, AMOTL2, ANGPTL2, APOD, ARHGAP29, ARMCX2, AUTS2, BEX3, BUB1, C3, CA10, CADM1, CALB2, CAPN3, CCN2, CCNG1, CCR7, CD58, CDC20,
CDH1, CFD, CFI, CHD7, CHGB, CHMP6, CKB, CLDN10, CLDN3, CLIC5, CLU, COLEC12, COQ8A, CST1, CST2, CST4, CTSV, CUX2, CXCL12, CYBRD1, DEPDC1, DERA, DKK1, DLK1, DLX2,
DRC9, EFEMP1, ELOVL5, EPB41L4B, EPCAM, ERBB4, F3, FAM107A, FAM117A, FAM234B, FMO2, FNTA, FOLR1, FRMD4B, FSCN1, FST, FUT9, G3BP1, GAL, GALC, GALNT2, GATA6, GLRX5, GOLGA8H, GPX4,
GSTM3, HACD1, HACD3, HAT1, HBB, HDGFL3, HEBP1, HK1, HNMT, HSPA2, ICA1, ID4, IFITM1, IGFBP6, IL13RA1, IL17RB, IL6ST, IMPDH2, KAZN, KCNJ16, KLF9, KLK11, KRT18, KTN1, LAP3,
LAPTM4B, LAPTM5, LGALS3, LGALS8, LGR5, LPAR2, LRIG1, LRP3, LRRN3, LTF, MAMLD1, MAN1C1, MARCKSL1, METRN, MGP, MGST2, MLF1, MLH1, MMD, MMP19, MPP1, MSLN, MT1F, MTA1, MYB,
MYBPC1, MYO5C, MYRF, NDP, NECTIN3, NEFH, NEO1, NISCH, NME5, NMNAT2, NPY, NRIP3, NSG2, NTS, NXF3, OVGP1, OXA1L, P4HTM, PCMTD2, PDCD4, PDGFD, PDGFRA, PEG3, PELI2, PGGHG,
PHLDA1, PIM1, PLAAT1, PLAAT3, PLEKHB1, PLEKHJ1, PLIN2, PLLP, PLPPR1, PON3, PPBP, PPP1R13B, PRAME, PRKAR2B, PRPF4, PTGDS, PTP4A2, RAB13, RAB31, RAB4A, RAD51C, RBM34, RBP1, RELB, RFNG,
RFTN1, RGS10, RGS2, RIN2, RNASET2, RNF43, RNF44, RPL14, RPL39L, RYR1, SAT1, SCG3, SCGB1D2, SCGB2A1, SELENOP, SERPINA1, SERPINA5, SFRP1, SHQ1, SLC12A8, SLC14A1, SLC1A1, SLC22A4, SLC25A13, SLC2A3,
SNAI2, SNAP25, SNCA, SORL1, SOX17, SOX9, SPA17, SPARC, SPINT2, SPP1, SRPX, STAR, STC2, STEAP1, STMN2, SUSD5, TCTA, TCTN1, TFPI2, TG, TGFBR3, THAP10, THBD, TIMM9, TJP2,
TKTL1, TMEM185B, TMEM35A, TNFRSF10B, TNS3, TOMM20, TREM1, TSNAX, TTK, UCHL1, USP48, VAV3, VSNL1, VTCN1, WASF3, ZBTB18, ZDHHC11, ZDHHC6, ZFP36L2, ZNF423, ZSCAN18

Down-regulated or lower (247):
PITPNA PDGFA PLCG2 KRT6A TACC1 TDO2 MEOX1 GC KLHL2 SERPINB4 GPNMB SPRR1A S100P SUB1 TNC DHDDS CYP2C8 WIPF1 NCAM1 TBC1D2B SSX2IP WIPI1 SLC6A14 DNAJC7 TACSTD2
TYMS MSX1 TAGLN BCHE GAS2 GGH CTSA TPBG CTSW CCL5 YBX3 PDZK1IP1 UGT2B28 C4BPB IVL SFN TNFRSF17 PROM1 CCND2 ATP8B1 S100A7 LY6D BHMT CEACAM6 PRKCH
ANKRD36 SPRR3 MACF1 OSBPL10 GREM1 UQCRQ CXCL9 PFKL ZWINT RNH1 WWP1 CRK FOXD1 COASY BAD SGCB PFKP C4BPA TSPAN13 CRNN ENOPH1 MAST2 POU2AF1 SLC27A3 ENTPD1
CRABP2 PTGER4 NR2F2 HERPUD1 SLPI GUCY1A1 RARRES1 IVNS1ABP SKAP2 CEACAM7 CRISP3 TRAF5 RHCG GAS1 QPCT ZNF160 LSM5 NNMT KLF4 BIN2 AHNAK ARPP21 MSMO1 FABP1 UGT2B15
SPINK5 CEACAM5 MMP12 IL18 FXYD5 DUSP5 FLNA LAMB3 PPP1R3C TMEM45A KLF6 NR2F6 CLDN7 BACE2 ADGRG2 CALML3 OSER1 MCAM GSDMB MPRIP TYROBP NUSAP1 SPON2 KIAA0753 TRIB2
NOTCH3 EHD4 HECA OLFML2B ALDH3B2 KRT13 RRM2 TRAPPC3 SPRR1B GCNT3 SLC43A3 ETNK1 CLIC2 PDAP1 CAST ERAP1 GANAB CMPK1 LYPD3 RAB5IF CYP3A5 HLA-DOB TGM2 JMJD6 MCL1
NRCAM KANK2 MBD2 FGL2 TPI1 BBOX1 CD209 CASP3 CCL19 MAOA SLC35A3 BTG3 RNF11 SATB2 AKR1B10 SERPINB3 GAREM1 EMX2 IFRD1 HSD17B11 UGT2B4 KRT6B NCK1 CTSK BHMT2
VCL RGS3 ASAP2 LRP4 ACKR3 LGALS1 ITM2A FCGBP SMAD1 SERPINB5 UCP2 U2AF1 HOPX LRRC32 NUDCD3 STAG1 CCL20 AQP3 SPINK1 AHNAK2 CASP7 GRB7 JCHAIN COXFA4L2 SOD1
GUCY1B1 MARCKS CCL13 CBR3 ATP2A3 PCLAF EFNA3 PI3 S100A2 CD200 OAS1 KRT5 VWF MZB1 FGG SDC1 KRT1 PDIA3 TIAM1 C1S RAB38 HP BRWD1 UGT2A3 LAMA4
PLXDC1 MCTP1 SPINK2 GPM6B EIF5A MEOX2 SPINT1 GOLM1 IGFBP5 CENPU TPD52 CDC25B S100A9 ITM2C ISLR PPIP5K2 GZMA MMP9 PCSK5 TGFB1I1 CASP1 CHD1
